Organism: Homo sapiens
Source: Harmonizome dataset NIBR DRUG-seq U2OS MoA Box Gene Expression Profiles
Set type: drug perturbation
Association: gene-drug perturbation associations by differential expression of gene following drug perturbation
Measurement: gene expression by RNA-seq

Increased expression (5):
HDAC5, NPC2, UBB, C12orf57, APOBEC3B

Decreased expression (9):
- LSMEM2 (leucine rich single-pass membrane protein 2)
- PSMD3 (proteasome 26S subunit, non-ATPase 3)
- FKBP4 (FKBP prolyl isomerase 4)
- MRPS34 (mitochondrial ribosomal protein S34)
- DTX4 (deltex E3 ubiquitin ligase 4)
- EIF3B (eukaryotic translation initiation factor 3 subunit B)
- MRPL38 (mitochondrial ribosomal protein L38)
- EDC4 (enhancer of mRNA decapping 4)
- TAGLN2 (transgelin 2)

Gene list: CB-48-WM43_10uM
Dose=10uM, Quipazine, 5-HT3 receptor agonist selective against 5-HT1B targeting HTR3B, HTR3C, HTR3D, HTR3E (Novartis, 5011)
Link: https://pubchem.ncbi.nlm.nih.gov/compound/5011
